Gene list: Prestwick-920-5475
Species: Homo sapiens
Database: Harmonizome dataset CMAP Signatures of Differentially Expressed Genes for Small Molecules
Set type: small molecule perturbation
Association: gene-small molecule associations by differential expression of gene following small molecule perturbation
Measurement: gene expression by microarray

Increased expression (98):
- ACP3 (acid phosphatase 3)
- ANGEL2 (angel homolog 2)
- AZGP1 (alpha-2-glycoprotein 1, zinc-binding)
- BIN1 (bridging integrator 1)
- BMP1 (bone morphogenetic protein 1)
- CCNJL (cyclin J like)
- CD70 (CD70 molecule)
- CDH11 (cadherin 11)
- CDK17 (cyclin dependent kinase 17)
- COL4A3 (collagen type IV alpha 3 chain)
- CORO2B (coronin 2B)
- CTNNA1 (catenin alpha 1)
- CUL9 (cullin 9)
- CYP2C9 (cytochrome P450 family 2 subfamily C member 9)
- DAGLA (diacylglycerol lipase alpha)
- DAZL (deleted in azoospermia like)
- DDX17 (DEAD-box helicase 17)
- DRD2 (dopamine receptor D2)
- DYNC1LI2 (dynein cytoplasmic 1 light intermediate chain 2)
- ETV5 (ETS variant transcription factor 5)
- FAM30A (family with sequence similarity 30 member A)
- FBXL7 (F-box and leucine rich repeat protein 7)
- FOXN2 (forkhead box N2)
- GABPA (GA binding protein transcription factor subunit alpha)
- GALR3 (galanin receptor 3)
- GNAQ (G protein subunit alpha q)
- GPM6B (glycoprotein M6B)
- GPR176 (G protein-coupled receptor 176)
- GPR85 (G protein-coupled receptor 85)
- GSTT4 (glutathione S-transferase theta 4)
- HES2 (hes family bHLH transcription factor 2)
- HEXA (hexosaminidase subunit alpha)
- HLCS (holocarboxylase synthetase)
- HNRNPA3P1 (heterogeneous nuclear ribonucleoprotein A3 pseudogene 1)
- HOXA4 (homeobox A4)
- HP1BP3 (heterochromatin protein 1 binding protein 3)
- IFI6 (interferon alpha inducible protein 6)
- IL1RN (interleukin 1 receptor antagonist)
- INPP5J (inositol polyphosphate-5-phosphatase J)
- JAM3 (junctional adhesion molecule 3)
- KLHL25 (kelch like family member 25)
- KRT17 (keratin 17)
- LGALS9 (galectin 9)
- LIG4 (DNA ligase 4)
- LOC257152
- MAPK13 (mitogen-activated protein kinase 13)
- MBD2 (methyl-CpG binding domain protein 2)
- MICAL1 (microtubule associated monooxygenase, calponin and LIM domain containing 1)
- MRTFA (myocardin related transcription factor A)
- NOL10 (nucleolar protein 10)
- NPHS1 (NPHS1 adhesion molecule, nephrin)
- OAS3 (2'-5'-oligoadenylate synthetase 3)
- OLFM1 (olfactomedin 1)
- OSMR (oncostatin M receptor)
- PDK4 (pyruvate dehydrogenase kinase 4)
- PIAS4 (protein inhibitor of activated STAT 4)
- PKNOX2 (PBX/knotted 1 homeobox 2)
- PLCG1 (phospholipase C gamma 1)
- PML (PML nuclear body scaffold)
- PPP1R9A (protein phosphatase 1 regulatory subunit 9A)
- PRKAR2A (protein kinase cAMP-dependent type II regulatory subunit alpha)
- RAD52 (RAD52 DNA repair protein)
- RANBP1 (RAN binding protein 1)
- RAP2B (RAP2B, member of RAS oncogene family)
- RASSF8 (Ras association domain family member 8)
- RCBTB2 (RCC1 and BTB domain containing protein 2)
- RFPL2 (ret finger protein like 2)
- RPL35A (ribosomal protein L35a)
- RPS6KA2 (ribosomal protein S6 kinase A2)
- RRBP1 (ribosome binding protein 1)
- SEMA4A (semaphorin 4A)
- SERHL2 (serine hydrolase like 2)
- SFTPC (surfactant protein C)
- SKIL (SKI like proto-oncogene)
- SLC10A1 (solute carrier family 10 member 1)
- SLC15A2 (solute carrier family 15 member 2)
- SLC4A7 (solute carrier family 4 member 7)
- SOX9 (SRY-box transcription factor 9)
- SPAM1 (sperm adhesion molecule 1)
- STAM2 (signal transducing adaptor molecule 2)
- STEAP4 (STEAP4 metalloreductase)
- STX2 (syntaxin 2)
- STX3 (syntaxin 3)
- STX7 (syntaxin 7)
- TAB1 (TGF-beta activated kinase 1 (MAP3K7) binding protein 1)
- TADA3 (transcriptional adaptor 3)
- TBC1D5 (TBC1 domain family member 5)
- TRPM8 (transient receptor potential cation channel subfamily M member 8)
- TRPV6 (transient receptor potential cation channel subfamily V member 6)
- USP22 (ubiquitin specific peptidase 22)
- VN1R1 (vomeronasal 1 receptor 1)
- ZBTB22 (zinc finger and BTB domain containing 22)
- ZFPL1 (zinc finger protein like 1)
- ZMIZ2 (zinc finger MIZ-type containing 2)
- ZNF137P (zinc finger protein 137, pseudogene)
- ZNF287 (zinc finger protein 287)
- ZNF646 (zinc finger protein 646)
- ZNF821 (zinc finger protein 821)

Decreased expression (98):
- AARSD1 (alanyl-tRNA synthetase domain containing 1)
- ADAP2 (ArfGAP with dual PH domains 2)
- ADTRP (androgen dependent TFPI regulating protein)
- ALKBH4 (alkB homolog 4, lysine demethylase)
- AP1B1 (adaptor related protein complex 1 subunit beta 1)
- ATP13A2 (ATPase cation transporting 13A2)
- BAP1 (BRCA1 associated deubiquitinase 1)
- BBC3 (BCL2 binding component 3)
- BCL11B (BCL11 transcription factor B)
- BCL9 (BCL9 transcription coactivator)
- BTF3P12 (basic transcription factor 3 pseudogene 12)
- C10orf88 (chromosome 10 open reading frame 88)
- C1QTNF3 (C1q and TNF related 3)
- CBX7 (chromobox 7)
- CDK20 (cyclin dependent kinase 20)
- CDK5 (cyclin dependent kinase 5)
- CEP97 (centrosomal protein 97)
- CHCHD3 (coiled-coil-helix-coiled-coil-helix domain containing 3)
- CHMP6 (charged multivesicular body protein 6)
- CHST11 (carbohydrate sulfotransferase 11)
- CYP1A1 (cytochrome P450 family 1 subfamily A member 1)
- DCP1A (decapping mRNA 1A)
- DDX54 (DEAD-box helicase 54)
- DGKD (diacylglycerol kinase delta)
- DGKE (diacylglycerol kinase epsilon)
- DNAJB2 (DnaJ heat shock protein family (Hsp40) member B2)
- DVL1 (dishevelled segment polarity protein 1)
- ELP3 (elongator acetyltransferase complex subunit 3)
- ETAA1 (ETAA1 activator of ATR kinase)
- FBXO31 (F-box protein 31)
- FMO4 (flavin containing dimethylaniline monoxygenase 4)
- FOSL1 (FOS like 1, AP-1 transcription factor subunit)
- FSD1 (fibronectin type III and SPRY domain containing 1)
- GADD45G (growth arrest and DNA damage inducible gamma)
- GID4 (GID complex subunit 4 homolog)
- GNG4 (G protein subunit gamma 4)
- GSK3A (glycogen synthase kinase 3 alpha)
- GUCY1B2 (guanylate cyclase 1 soluble subunit beta 2 (pseudogene))
- IDI2-AS1 (IDI2 antisense RNA 1)
- INF2 (inverted formin 2)
- IRF6 (interferon regulatory factor 6)
- ITGA3 (integrin subunit alpha 3)
- KLHL36 (kelch like family member 36)
- KPTN (kaptin, actin binding protein)
- KREMEN2 (kringle containing transmembrane protein 2)
- LAMA3 (laminin subunit alpha 3)
- LMCD1 (LIM and cysteine rich domains 1)
- LRCH1 (leucine rich repeats and calponin homology domain containing 1)
- LRIG1 (leucine rich repeats and immunoglobulin like domains 1)
- LRP2 (LDL receptor related protein 2)
- LYRM9 (LYR motif containing 9)
- MAFB (MAF bZIP transcription factor B)
- MAP3K6 (mitogen-activated protein kinase kinase kinase 6)
- MB (myoglobin)
- MBNL3 (muscleblind like splicing regulator 3)
- METTL16 (methyltransferase 16, RNA N6-adenosine)
- MRPL41 (mitochondrial ribosomal protein L41)
- MYL5 (myosin light chain 5)
- MYO1F (myosin IF)
- NIPAL2 (NIPA like domain containing 2)
- NPIPB15 (nuclear pore complex interacting protein family member B15)
- PCYT2 (phosphate cytidylyltransferase 2, ethanolamine)
- PHLPP1 (PH domain and leucine rich repeat protein phosphatase 1)
- PIK3R2 (phosphoinositide-3-kinase regulatory subunit 2)
- PLA2G3 (phospholipase A2 group III)
- PLEKHA6 (pleckstrin homology domain containing A6)
- POLR3D (RNA polymerase III subunit D)
- PRMT7 (protein arginine methyltransferase 7)
- PRSS8 (serine protease 8)
- RPL23AP32 (ribosomal protein L23a pseudogene 32)
- SEC61A2 (SEC61 translocon subunit alpha 2)
- SGTA (small glutamine rich tetratricopeptide repeat co-chaperone alpha)
- SLC38A12 (solute carrier family 38 member 12)
- SLC9A1 (solute carrier family 9 member A1)
- SNAI2 (snail family transcriptional repressor 2)
- SPINK5 (serine peptidase inhibitor Kazal type 5)
- STX1A (syntaxin 1A)
- SULT2B1 (sulfotransferase family 2B member 1)
- TAGLN (transgelin)
- TESC (tescalcin)
- TGFB1I1 (transforming growth factor beta 1 induced transcript 1)
- TMC7 (transmembrane channel like 7)
- TMEM53 (transmembrane protein 53)
- TRABD (TraB domain containing)
- TRAIP (TRAF interacting protein)
- TRAPPC2 (trafficking protein particle complex subunit 2)
- TRIM66 (tripartite motif containing 66)
- TRMT2A (tRNA methyltransferase 2A)
- UBE2L6 (ubiquitin conjugating enzyme E2 L6)
- UBQLN4 (ubiquilin 4)
- VGF (VGF nerve growth factor inducible)
- ZBED1 (zinc finger BED-type containing 1)
- ZC3H3 (zinc finger CCCH-type containing 3)
- ZNF205 (zinc finger protein 205)
- ZNF263 (zinc finger protein 263)
- ZNF34 (zinc finger protein 34)
- ZNF408 (zinc finger protein 408)
- ZNF747 (zinc finger protein 747)
